# Asciminib_NCI-H2030

Organism: Homo sapiens
Source: Harmonizome dataset Tahoe Therapeutics Tahoe 100M Perturbation Atlas
Set type: drug perturbation
Association: gene-drug perturbation associations by differential expression of gene following drug perturbation
Measurement: gene expression by RNA-seq

Asciminib perturbation in NCI-H2030 cell line (Tahoe Therapeutics)

Increased expression (100):
GRAMD1B, HSP90AA1, PM20D1, TM4SF1, TOP2A, TXNRD1, HSP90AB1, RPS4Y1, TFPI2, PPP3CA, FGB, RRM2, RTN4, TPM3, HNRNPA2B1, VIM, HSPA8, YWHAZ, HSP90B1, NPM1, CALR, ITGB1, NCEH1, AP2B1, HNRNPA1,
PABPC1, CALM2, SPTBN1, ERRFI1, FAM168A, WDR43, SEMA3C, ANLN, DLGAP5, ZNF292, CANX, RFWD3, RPL4, MKI67, AKAP12, THBS1, CFLAR, RAD21, PDIA6, SDC4, ECT2, CCT5, CSDE1, FXR1, DENND4A,
TPM4, EEF2, SYNCRIP, YBX3, HSPD1, DGKD, USP3, HNRNPU, ENO1, YME1L1, SCD, SLC2A3, ETS1, TCERG1, TAGLN2, ACTR3, MATR3, POTEF, CTSL, KHDC4, ACSL3, SF3B2, CLTC, XRCC6, SPAG5,
CENPF, KLF6, EIF3H, DDX5, TSR1, XRCC5, GARS1, BIRC3, ARL6IP1, BNIP3L, DDAH1, NCAPD2, OSMR, ARHGEF12, CAMTA1, YWHAE, VAPA, NOLC1, DNMT1, EIF4A1, RBM8A, BIRC2, ELOVL5, PFDN2, MSMO1

Decreased expression (100):
- MT2A (metallothionein 2A)
- ROBO2 (roundabout guidance receptor 2)
- ERO1A (endoplasmic reticulum oxidoreductase 1 alpha)
- FMNL2 (formin like 2)
- GAPDH (glyceraldehyde-3-phosphate dehydrogenase)
- FTH1 (ferritin heavy chain 1)
- FNDC3B (fibronectin type III domain containing 3B)
- IGFBP3 (insulin like growth factor binding protein 3)
- FLNB (filamin B)
- PLOD2 (procollagen-lysine,2-oxoglutarate 5-dioxygenase 2)
- NDRG1 (N-myc downstream regulated 1)
- FTL (ferritin light chain)
- PDE4D (phosphodiesterase 4D)
- GBE1 (1,4-alpha-glucan branching enzyme 1)
- RAB7A (RAB7A, member RAS oncogene family)
- IGF2 (insulin like growth factor 2)
- EGFR (epidermal growth factor receptor)
- WAC (WW domain containing adaptor with coiled-coil)
- THSD4 (thrombospondin type 1 domain containing 4)
- RPS6 (ribosomal protein S6)
- IER3 (immediate early response 3)
- ARIH1 (ariadne RBR E3 ubiquitin protein ligase 1)
- LOC102724023 (glutamine amidotransferase class 1 domain containing 3B)
- NFAT5 (nuclear factor of activated T cells 5)
- PTPRM (protein tyrosine phosphatase receptor type M)
- ITCH (itchy E3 ubiquitin protein ligase)
- KCNMA1 (potassium calcium-activated channel subfamily M alpha 1)
- RPL35A (ribosomal protein L35a)
- PUM2 (pumilio RNA binding family member 2)
- ABL2 (ABL proto-oncogene 2, non-receptor tyrosine kinase)
- TRIO (trio Rho guanine nucleotide exchange factor)
- S100A6 (S100 calcium binding protein A6)
- DOCK4 (dedicator of cytokinesis 4)
- PARD3 (par-3 family cell polarity regulator)
- KDM5B (lysine demethylase 5B)
- RPL23 (ribosomal protein L23)
- GPRC5A (G protein-coupled receptor class C group 5 member A)
- TMSB10 (thymosin beta 10)
- ZC3HAV1 (zinc finger CCCH-type containing, antiviral 1)
- AGAP1 (ArfGAP with GTPase domain, ankyrin repeat and PH domain 1)
- FOSB (FosB proto-oncogene, AP-1 transcription factor subunit)
- TANC2 (tetratricopeptide repeat, ankyrin repeat and coiled-coil containing 2)
- RAD51B (RAD51 paralog B)
- DIP2B (DIP2 acetate--CoA ligase B (putative))
- EXT1 (exostosin glycosyltransferase 1)
- RPLP1 (ribosomal protein lateral stalk subunit P1)
- NUFIP2 (nuclear FMR1 interacting protein 2)
- SOD2 (superoxide dismutase 2)
- RPL37A (ribosomal protein L37a)
- NEBL (nebulette)
- EPAS1 (endothelial PAS domain protein 1)
- RBM25 (RNA binding motif protein 25)
- TLK1 (tousled like kinase 1)
- WSB1 (WD repeat and SOCS box containing 1)
- RICTOR (RPTOR independent companion of MTOR complex 2)
- ZSWIM6 (zinc finger SWIM-type containing 6)
- SQSTM1 (sequestosome 1)
- PYGL (glycogen phosphorylase L)
- MYO1E (myosin IE)
- SAMD4A (sterile alpha motif domain containing 4A)
- HLA-A (major histocompatibility complex, class I, A)
- KIF13A (kinesin family member 13A)
- KTN1 (kinectin 1)
- NOP58 (NOP58 ribonucleoprotein)
- NUMB (NUMB endocytic adaptor protein)
- TPT1 (tumor protein, translationally-controlled 1)
- NPAS2 (neuronal PAS domain protein 2)
- SREK1 (splicing regulatory glutamic acid and lysine rich protein 1)
- RPL12 (ribosomal protein L12)
- HELZ (helicase with zinc finger)
- RBMS3 (RNA binding motif single stranded interacting protein 3)
- MAP4K4 (mitogen-activated protein kinase kinase kinase kinase 4)
- EFNA5 (ephrin A5)
- ARHGAP26 (Rho GTPase activating protein 26)
- FBXL2 (F-box and leucine rich repeat protein 2)
- FOS (Fos proto-oncogene, AP-1 transcription factor subunit)
- TRA2A (transformer 2 alpha homolog)
- RPL9 (ribosomal protein L9)
- BASP1 (brain abundant membrane attached signal protein 1)
- ITSN2 (intersectin 2)
- SMURF2 (SMAD specific E3 ubiquitin protein ligase 2)
- RAP1GAP2 (RAP1 GTPase activating protein 2)
- EIF1 (eukaryotic translation initiation factor 1)
- RPL34 (ribosomal protein L34)
- ZNF207 (zinc finger protein 207)
- RBM39 (RNA binding motif protein 39)
- GNAS (GNAS complex locus)
- EIF4G3 (eukaryotic translation initiation factor 4 gamma 3)
- SHANK2 (SH3 and multiple ankyrin repeat domains 2)
- ARID4B (AT-rich interaction domain 4B)
- COPA (coat protein complex I subunit alpha)
- RPL31 (ribosomal protein L31)
- FBXL20 (F-box and leucine rich repeat protein 20)
- UBASH3B (ubiquitin associated and SH3 domain containing B)
- VPS13B (vacuolar protein sorting 13 homolog B)
- RAB1A (RAB1A, member RAS oncogene family)
- NF1 (neurofibromin 1)
- MAP3K5 (mitogen-activated protein kinase kinase kinase 5)
- DST (dystonin)
- KCTD9 (potassium channel tetramerization domain containing 9)
